Organism: Homo sapiens
Source: Enrichr library HDSigDB Human 2021
Set type: gene signatures collected for Huntington's disease research
Resource: https://www.hdinhd.org/

Genes (692):
BMP8B, RTN1, CERK, GPRC5B, IGFBP5, MYCLP1, PPP4R4, ITGB1BP1, LHFPL2, CDC20, SYCP1, ARHGEF33, MRC1, KCNG4, MAP2K1, PPP1R16B, ATP8B2, N4BP3, SPIRE1, AAR2, WASHC2C, DAP, ADAM23, GASK1B, STRIP2,
SCN4B, PLCD3, CIRBP, C4B, ITM2B, LHX5, PCP2, TM6SF1, PPP1R14B, CCM2, ST6GALNAC6, MAPRE2, MTSS1, CORO2B, AJAP1, MMD2, MLPH, RMDN3, PSD2, PLPPR2, LRP8, PPTC7, GABBR1, KCNQ4, CCN3,
SLC6A5, GRM1, SREBF1, TDRKH, STRAP, PADI2, SLC41A3, CA7, ITGB6, MTTP, GNAL, ATP1B1, SCN2B, SCCPDH, PEX26, NTNG1, PCDHAC1, XK, DOLPP1, FGF7, GFAP, PEPD, CCDC106, TSPAN5, PITPNM1,
NSG2, RGS7BP, SLITRK3, MPRIP, ARHGAP26, HRH3, RPS6KA3, KLHL4, TRIM16L, GSKIP, SKOR2, NELL1, PDE2A, GALR1, POLR2A, KALRN, RORA, ZDHHC5, SPAG5, ABCA8, SYBU, CASP9, APOD, KCNIP1, VWA7,
RAB3D, PARP1, GRID2, SLC6A6, CLSTN3, ASTN2, PKP3, XKR4, CEP72, ODF2, GRID2IP, C1QA, INSYN1, PRKCD, CALM3, PITPNM3, SEPTIN4, SACK1D, GNG13, LGI3, ADAMTS3, LHX1, ARHGAP31, SDC2, OTOA,
SEPTIN5, FOXK1, TRIM37, USP3, ASPH, MIF, ZNF333, RTEL1, NLGN2, BIRC2, CABP7, IMPG2, MTFR1L, INHBB, PCDHGC3, JARID2, FAM13B, PTCH1, TMEM41A, KCTD12, SPTBN2, VAPA, ARHGEF19, SMPX, LMO7,
GJB2, GARNL3, GABBR2, LRCH1, PRG4, CREG1, PIGS, INPP1, ZNF346, STAC, PPM1J, LANCL1, TMEM70, ACSL4, SVIL, MAP7D2, TTLL5, KCNC3, NME2, METRN, TPRKB, CX3CR1, DPY19L3, PTPN2, SPRED1,
USP46, CALM2, ACOT1, SLC39A10, ATP2A2, CAMK2A, LRRC73, SCN1B, KCNIP4, PTPRR, PAXBP1, HRK, KIF3C, IER3, AFF1, DIPK1B, GPM6B, CACNB4, MRPS25, THSD4, CSDC2, GAL3ST3, MAP3K20, FEM1C, AMZ1,
CDON, ZBTB46, ACTR3, PALM2AKAP2, PCDHA13, CREB5, ITPKA, NME1-NME2, NWD2, PLEKHG5, LRRN1, ADPRHL1, DYSF, PLEKHD1, SRL, ATP2B2, HEATR5A, CHRDL1, FMOD, ZNF136, CAPN10, TMEM38A, WNT3, ITGAX, AGT,
FAM174B, TMEM200B, OPN3, INPP5E, ZNF512B, DACH1, ITM2C, TMPRSS2, PTPRM, CCDC92, GFOD1, SEPTIN7, ASB4, F2R, CORIN, IPO5, LENG8, WASHC2A, DNER, MMP12, THY1, KCNMA1, PCDHA10, COL5A1, STK17B,
APOE, DMD, AP2B1, RYR3, BCAN, FAM131A, PPP1R1B, NRSN2, MCAM, KCNA6, MTCL2, TH, CNTNAP5, AKIRIN1, CCK, MFHAS1, GDF11, C4A, SORL1, POGK, SYNDIG1, TRABD2B, SELENOS, FGFR1, CNIH2,
PAPPA, COL18A1, DLGAP4, TRAPPC5, TENM2, USP6NL, NTSR2, ARMH4, LRRN2, ARPC5L, BCL11A, GPR37L1, VARS1, SEMA3A, NRK, ETV4, NPTXR, SLC20A1, BMP8A, TRPC3, CASQ2, HTRA1, BACH2, DCUN1D5, DPP10,
TLNRD1, TUBB2B, B4GALNT3, ANKS1B, SESTD1, NSG1, CHN1, HOPX, BANP, TUBB2A, PCDH20, NARF, HK2, GNAQ, FGD3, PDE1C, BEAN1, TUBA4A, ARHGAP5, POLR3K, MFSD12, NR2F6, CLEC2L, SUSD4, WIZ,
STEAP2, NLRP10, GAD1, B3GALNT2, DOC2B, LDHA, TAFA3, HPCA, PDCL, BEND6, FGF11, CACNA2D2, VPS26B, PRMT8, DUSP4, PLPPR5, TFG, TRIB1, HMCN1, IFT57, TYRO3, KCNMB4, NME2P1, TMEM123, SIAH2,
LIMD2, COLEC10, AP1AR, CEP126, TTLL4, YWHAH, TECR, TMEM64, TRIM17, RHOU, MFAP3L, CEP104, LMO2, ITPR1, PLCB4, CYP51A1, COL2A1, DYRK3, DIPK2A, FAM168B, TMEM158, NUP93, FAM184B, ATP6V1G2, RSPO3,
IL22, SPRY4, ICMT, PI4K2A, PCDH7, CTSL, TRNP1, GDPD1, PRKG1, GAS1, SLC35C1, AKAIN1, PIGT, FOXK2, NEXN, EXT1, SCD, HDC, SLC17A8, TBC1D22B, ACVR1C, GPRIN3, DBNDD2, INPP5A, AATF,
CCDC50, CCDC120, MSMO1, CBLN1, DLG2, LPGAT1, CTTNBP2, LRRFIP1, NOMO2, LYN, PEBP1, LHPP, LINGO3, CHN2, ELOVL2, RHEB, PLCB3, ARAP2, LUZP2, SEPTIN11, SNED1, NPR1, FAAP100, CLSTN2, SEC61A1,
GFOD2, ZDHHC14, B3GLCT, EBF2, SLC1A6, ERG28, KSR2, ARHGAP32, FOXP4, ACTG1, TPM2, DGKG, NETO2, CLU, THEM6, TMEM164, GPR63, CALB1, SOWAHB, NOMO1, MXRA7, RHOBTB2, SLC6A20, PCSK6, LARP1,
CRKL, SYTL2, ATL2, HPCAL1, MIGA2, ANKRD33B, COL6A1, TMTC1, FAM78B, SAMD8, UBASH3B, ESPN, ABCA1, AK5, PPARD, NEK2, CTSV, NOMO3, TSPAN11, VWA8, DBNDD1, RGS8, GRIK1, EPS8L2, MAPT,
COL4A1, MTURN, ATP2A3, LINGO4, CASP3, ECE1, RD3L, DAGLA, B3GAT1, PCP4, PLXDC1, CDK5R2, GRIA3, SRGAP1, CSAD, CDC42EP4, GALNT15, ZMAT3, TSPAN14, FAM222A, LARGE1, ID2, RIMS4, KCNQ3, PTCHD4,
CHST8, GNAI1, CEP76, ISOC1, EEF1AKMT1, MDFI, SEPTIN3, FAR2, CACNG2, KCTD1, GDE1, HOMER3, KCNAB1, CCDC107, COX6B2, CACNA1G, MPV17L2, DIRAS2, NPTX1, CYTH3, MEG3, CACNB2, HSPA12A, PHTF2, CYSTM1,
STRN3, EBF1, ZFPM1, SPNS2, CEMIP, GRIK4, GNAO1, GPRASP1, ARHGAP20, DGKH, LRRTM3, SHANK1, CLDND1, UBL3, CDS1, MPEG1, CMYA5, ABHD6, BTBD10, PLPP6, SLC1A3, TACC1, AGFG1, CDK16, RNF19B,
INPP4A, BAIAP2, SLC7A11, BZW2, CCDC3, EIF2AK2, WSB2, HMGA1, PTPRN, FAM117A, BMP1, TNFRSF12A, BDNF, DEFB136, RPS17, CLMN, PPP1R17, C4B_2, PTPRN2, NINL, SHANK2, SLC5A1, SMIM13, ERP29, AGFG2,
C1QC, SYT7, NECAB2, HIPK3, ELMO1, ATRNL1, COCH, TUBA8, ATP1A2, YIF1B, RYR2, HSPA14, MYCL, CFL1, ANKRD45, CNTN3, NNAT, B3GNT5, ARAP1, SPRED2, CA8, EPOR, SLC9A3, CPNE9, NOG,
HAPLN4, PVALB, SEMA7A, BCAR1, NRG1, PRKAB2, TMEM35A, CALM1, SIPA1L1, FNDC4, PAQR7, GCHFR, MYOF, DUSP10, HES3, NPTN, GABRA1, BAHCC1, NECAB3, ALDOC, CCNO, ADAMTS18, TRIM16, SLC66A2, DUSP6,
UNC13C, RASL11B, THYN1, GJA1, CYP27A1, STIM1, ADGRG1, THAP12, RHOD, RDH11, ELFN2, ZNF385C, CAP2, COL6A2, SENP2, PDE5A, RAB11FIP4, REEP2, PLA2G7, PGR, PCDHAC2, GCNT1, NOL3, BMF, SLC22A15,
BCL2L1, RBM19, ATP1A3, SPCS3, PRKCG, KIFAP3, SBK1, HTR1B, PDE9A, SHISA6, ORAI2, CPEB1, UNC5B, STIL, FBLN7, CMPK1, TRIM9, PER2, CRLF1, CSF1R, FBXL22, KIAA1217, MYO18B, LPCAT4, MYO10,
TSPAN13, DGKZ, ITPKB, KITLG, SLC7A2, ABLIM2, TNC, SELENOW, TOLLIP, COX4I2, ACOT2, FAM107B, TEX261, SHFL, TMEM59L, ETV1, ROBO2

Set: Genes Changed In Cerebellum Of 5 Week Old ATXN1[82Q] Vs WT GSE122099
Study: GSE122099
